Gene set: Pamidronate
Species: Homo sapiens
Database: Enrichr library LINCS L1000 Chem Pert Consensus Sigs
Set type: genes differentially expressed after treatment with a drug or compound
Resource: https://maayanlab.cloud/sigcom-lincs/#/Download

Up-regulated or higher (245):
GPR20, PLAGL1, RPL10, TGFB1I1, NES, NPR3, COL4A6, ZEB1, KANK1, TARBP1, SLC1A3, FANCG, MBOAT7, ROBO1, CH25H, PPP1R15A, MYBL1, NOLC1, ATP8B1, TRAF3IP2, ARAP3, COG7, PCK2, PTPRE, KCNA5,
OLR1, FXYD6, USP6NL, IL33R, SLC5A6, ANO10, GSTT2, COL1A1, PDGFRA, DNAJA1, ATP6AP1, FMO2, TOX, KCNJ2, PDZRN3, NDC1, RASSF2, SGPL1, RGS5, FOSL2, DDX21, NPTX1, PABPC4, WFS1, SPRY2,
GADD45B, STC1, NCAPD2, MAP4K4, GLUL, TEK, KCNK3, IL1RN, BCL2, BHLHE41, CRELD2, GPC3, HLA-DRB1, POU4F1, ALDH3B2, DRAM1, HERC5, HEY1, BICD1, SFRP1, MAGEA3, FSD1, GALNT6, HLA-DPA1, ASNS,
CCL4, CTDSPL, ALDH1A2, LAMP3, COPS7A, SLC25A13, DUSP5, TACC1, TMOD1, CD34, IRF1, CHAC1, PSMB10, DUSP2, MAGEA6, CD200, ACOT7, HSP90AA1, GLT8D2, HSPA1A, DNAJC13, ZNF395, IGFBP4, BOP1, PTK2,
ARG1, ZNF91, LAPTM5, ADGRG1, APOBEC3A, WLS, GNPTAB, ASAP2, CDH2, FBLN5, HSPH1, CASP2, TSC22D1, PTCH1, COL4A5, PHLDA1, AUTS2, RPS6KA2, BCAT1, CD74, RARRES1, ANXA3, CD93, CREB3L2, DNM1L,
EPS8L1, PLEK, ACAA1, SELENBP1, EGR3, XCL1, PDE8B, CHD7, C1QB, CHST11, STC2, CHPT1, UTP14A, COL1A2, ECM1, GRB10, VWF, CDH5, PLAGL2, MUC16, FHL1, TACSTD2, YWHAB, TBC1D9B, TBC1D31,
TNFSF10, SOX11, KLF6, UBE3B, TBXA2R, NCAM1, GPX1, FCGR3B, NR2F1, FABP4, E2F2, GBP1, CLU, DUSP6, FOXN3, SLPI, PITX1, TNFRSF21, WSB1, MAPRE2, MAPK13, SERPINA1, AKAP12, EFEMP1, ERGIC2,
CXCL2, SLC25A32, TLE4, PDZD2, PLAT, HNRNPA3, NR1H2, CTNNAL1, PODXL, GUCY1A1, TREM1, BAMBI, PROM1, CEACAM1, FOXF1, SOX17, MAGEA12, ISOC1, CD53, ADM, SPRY4, CHST15, HLA-DRA, ZNF331, TERF1,
PEBP1, CREG1, YBX3, FBXO21, SLC22A4, C2CD5, C5AR1, DHRS7, CPSF1, LAMA3, ANO1, KHDRBS3, MTF2, RGCC, DNAJB6, DOCK9, AQP9, NCOA2, IL6, ZNF83, TIE1, GABPB1, MAFF, ERAP2, LMO2,
LRIG1, NUDT4, TFPI, CD83, IFI16, CLIC5, ARHGEF4, TIMM22, GPD1L, MAGEA1, HSPA6, RAD9A, IL1R1, PLXNA2, COLEC12, PIP, PALMD, THOC2, TGM2, AMDHD2

Down-regulated or lower (246):
CAPZA2, CCNG2, MLF1, ARF5, PCP4, DLD, FADS2, FGFBP1, ATP8B4, PRPF4, SLC75A1, PCLAF, KRCC1, CYP1B1, ATP5MG, ABCC3, NELL2, FCGBP, ANGPT1, FAM162A, PVALB, CD9, TOGARAM1, LAT2, BCL11B,
GPX2, PLPP1, NQO2, ITGAE, TIMP1, RXRA, LSM8, DGKA, SSH1, BRINP1, KRT15, DNAJB9, EXOSC4, RBP1, PPP1R1A, PTPRZ1, CHGB, HOMER2, PDGFC, ACSM3, AKR1C3, EREG, ZMYM2, RBX1, CASP10,
SESN1, ITGB7, TENM1, WASHC3, PEG3, HPGD, SNAP25, MMP1, OSMR, AP1S1, ID2, ATF5, MMP7, ANXA10, RCHY1, HERPUD1, FADS1, CEBPD, CRYM, ALOX15B, STEAP1, SERPINB4, CYBA, SPOCK2, PPP1R3C,
DNAJC15, TES, CHN2, CD36, ERH, PRKAR2B, SFRP4, CXCL14, IRS1, RBM47, DNAJC12, FLRT2, MPC2, RASGRP1, ALDH1A1, ZNHIT1, TPD52L1, CADM1, RNASE6, CA9, SEMA3C, FLRT3, TIMP2, TRAPPC4, RAB9A,
NVL, OLFML3, ID1, RDH11, SMPDL3A, DSE, PCSK1N, TMEM123, TMEM14B, CTSZ, RBM3, ADK, PLS3, LPAR1, QPCT, EPHA3, PRDX4, MYLK, SSBP2, TSPAN8, PKM, MAGED1, RNF103, NAT1, AKR1B10,
MUC4, TNFRSF12A, CTSD, GSTZ1, CTSE, IL13RA1, NPY, FTH1, PSD3, RAB4A, INAVA, SLC37A4, RBPMS, CCDC92, AKR1C1, ACOT13, SPART, MAOA, RUNX3, DENND2D, COPZ2, GNA14, IMPA2, ADGRG2, COMP,
ITGAV, CDYL, TFPI2, AHNAK, POLE3, RPP38, PALLD, ADCY1, FBXO28, SLC4A4, HOXC6, COBLL1, PLSCR3, AKR1C2, ATP5MF, PPP3CA, ANXA4, DIPK1A, S100A10, LPAR6, NEDD9, SLC39A8, TAX1BP3, QDPR, AXL,
PKP1, MLLT11, KYNU, PDCD6, UCHL1, STK38, ENPP1, GLB1L2, PHKA1, TBC1D9, ABHD4, RARRES2, SMOX, TMEM168, TARP, BEX1, RGS10, TM4SF4, BTG2, PTGS2, PRR7, PLA2G4A, FOS, CCR2, PDK4,
ELOB, CAMSAP2, TOB1, AGR2, HDAC9, LTBP1, GAS2, DCLK1, SYT1, SNX7, JUND, NUDT11, TPSAB1, HEBP1, TCN1, IRS2, FKBP1B, NEFH, HTRA1, BIRC3, SCG5, GPR37, ADCY2, CP, OLFM4,
GNAI1, COMMD3, SRPK2, CNIH4, PIEZO1, BIRC2, CPVL, BAX, MAGEF1, CAV2, PCMTD2, AOPEP, AGA, SPINK2, MOXD1, CPE, SC5D, NOTCH2NLA, BNIP3, CALU, TPSB2
